# CRCGN014_HEPG2_3H:D21

Organism: Homo sapiens
Source: Harmonizome dataset Carcinogenome Chemical Perturbation Carcinogenicity Signatures
Set type: small molecule perturbation
Association: gene-small molecule perturbation associations by differential expression of gene following small molecule perturbation
Measurement: gene expression by L1000 assay

iq 21.02 um perturbation at 3 h in HEPG2 (Carcinogenome)

Increased expression (31):
CIAO3, ABCC5, MAP7, IKBKE, CXCL2, KLHL21, CLPX, CHMP6, CEP57, ADRB2, SRC, EPHA3, GPER1, CASP10, KRT24, HOXA10, CLDN15, GSTZ1, MLLT11, PRR15L, STIMATE, ATP11B, DYRK3, DCPH1, CYCS,
VNN1, BAK1, BAMBI, MRPL30, CLCN7, TM4SF20

Decreased expression (23):
- CCNB2 (cyclin B2)
- CASP7 (caspase 7)
- GNAS (GNAS complex locus)
- ZMIZ1 (zinc finger MIZ-type containing 1)
- CDC20 (cell division cycle 20)
- ZNF586 (zinc finger protein 586)
- KDM3A (lysine demethylase 3A)
- MRPS2 (mitochondrial ribosomal protein S2)
- DHRS7 (dehydrogenase/reductase 7)
- YTHDF1 (YTH N6-methyladenosine RNA binding protein F1)
- SLC7A5 (solute carrier family 7 member 5)
- LDHD (lactate dehydrogenase D)
- MAP4K4 (mitogen-activated protein kinase kinase kinase kinase 4)
- POLR2I (RNA polymerase II subunit I)
- VAT1 (vesicle amine transport 1)
- MAPK13 (mitogen-activated protein kinase 13)
- PCNA (proliferating cell nuclear antigen)
- EIF5 (eukaryotic translation initiation factor 5)
- TNNT1 (troponin T1, slow skeletal type)
- RAI14 (retinoic acid induced 14)
- PEG10 (paternally expressed 10)
- ADAR (adenosine deaminase RNA specific)
- DOCK3 (dedicator of cytokinesis 3)
